Gene set: CPC010 HA1E 6H-BRD-A18411371-10.0
Species: Homo sapiens
Database: Enrichr library LINCS L1000 Chem Pert
Set type: genes differentially expressed after treatment with a drug or compound
Resource: https://clue.io/

Up-regulated or higher (62):
- TJAP1 (tight junction associated protein 1)
- PID1 (phosphotyrosine interaction domain containing 1)
- CLTA (clathrin light chain A)
- REG1CP (regenerating family member 1 gamma, pseudogene)
- BSPRY (B-box and SPRY domain containing)
- NPHS2 (NPHS2 stomatin family member, podocin)
- IGFBP1 (insulin like growth factor binding protein 1)
- APOE (apolipoprotein E)
- ZWINT (ZW10 interacting kinetochore protein)
- ZWILCH (zwilch kinetochore protein)
- IQGAP1 (IQ motif containing GTPase activating protein 1)
- RHOV (ras homolog family member V)
- NPHP4 (nephrocystin 4)
- JAK2 (Janus kinase 2)
- NPM1 (nucleophosmin 1)
- AK2 (adenylate kinase 2)
- IDUA (alpha-L-iduronidase)
- KCNJ12 (potassium inwardly rectifying channel subfamily J member 12)
- TBC1D1 (TBC1 domain family member 1)
- IGHM (immunoglobulin heavy constant mu)
- NOTCH1 (notch receptor 1)
- ARHGAP19 (Rho GTPase activating protein 19)
- CTF1 (cardiotrophin 1)
- CAPN1 (calpain 1)
- NPHS1 (NPHS1 adhesion molecule, nephrin)
- HSP90B1 (heat shock protein 90 beta family member 1)
- POU5F1P4 (POU class 5 homeobox 1 pseudogene 4)
- CCL25 (C-C motif chemokine ligand 25)
- MELK (maternal embryonic leucine zipper kinase)
- PTK2B (protein tyrosine kinase 2 beta)
- DTNA (dystrobrevin alpha)
- IBTK (inhibitor of Bruton tyrosine kinase)
- NKAPD1 (NKAP domain containing 1)
- ADH5 (alcohol dehydrogenase 5 (class III), chi polypeptide)
- HSPH1 (heat shock protein family H (Hsp110) member 1)
- TAF4 (TATA-box binding protein associated factor 4)
- AKR1C1 (aldo-keto reductase family 1 member C1)
- CST8 (cystatin 8)
- ZNF586 (zinc finger protein 586)
- GINS3 (GINS complex subunit 3)
- PLCE1 (phospholipase C epsilon 1)
- CDT1 (chromatin licensing and DNA replication factor 1)
- NR0B2 (nuclear receptor subfamily 0 group B member 2)
- CCT8 (chaperonin containing TCP1 subunit 8)
- VWA7 (von Willebrand factor A domain containing 7)
- IL13RA1 (interleukin 13 receptor subunit alpha 1)
- FLJ42627 (uncharacterized LOC645644)
- SMC1A (structural maintenance of chromosomes 1A)
- TLCD3A (TLC domain containing 3A)
- KDM4A (lysine demethylase 4A)
- CPD (carboxypeptidase D)
- CBLL1 (Cbl proto-oncogene like 1)
- HAVCR1 (hepatitis A virus cellular receptor 1)
- CCND1 (cyclin D1)
- CXCL2 (C-X-C motif chemokine ligand 2)
- IRS4 (insulin receptor substrate 4)
- DICER1 (dicer 1, ribonuclease III)
- NTRK2 (neurotrophic receptor tyrosine kinase 2)
- PAX4 (paired box 4)
- PHGDH (phosphoglycerate dehydrogenase)
- TANK (TRAF family member associated NFKB activator)
- EDA (ectodysplasin A)

Down-regulated or lower (84):
ABCD2, ACAT1, ACSBG1, ADA, ADAM3A, ADM, AICDA, AP1M2, ARHGAP25, ARHGAP32, ARL3, ASAH1, ASCL1, ASXL2, ATP6V0C, ATP6V0E1, ATP6V1D, ATP9A, BAD, BID, BRD4, BTC, CAMLG, CAPZA2, CD3G,
CD86, CD8B, CDC42BPA, CDKN1C, CDR1, CENPS, CFLAR, CISD1, CNDP2, COPB2, CPNE3, CPNE6, CYP2A7, DCAF8, DCLK2, DDX3X, DEPDC5, DHRS9, DNAH3, DNASE1L1, DTNB, DUSP7, ELAVL2, EPHB1, ESS2,
EVA1B, FERMT2, FH, GPRASP3, H2BC8, HAND2, HAUS7, HEBP1, HLA-DRB6, HLTF, HNRNPH2, IL6, KIAA0485, LYRM1, MAP4K4, MAPKAPK2, NALF2, NUS1P3, OGFOD3, OXCT1, P4HTM, PCM1, PIK3R3, PIK3R4, RAB31,
RECK, RUVBL1, SLC75A1, SOX11, STAT5B, TP53BP1, TWF2, USP6NL, ZPBP
